# Oleic acid_NCI-H1792

Organism: Homo sapiens
Source: Harmonizome dataset Tahoe Therapeutics Tahoe 100M Perturbation Atlas
Set type: drug perturbation
Association: gene-drug perturbation associations by differential expression of gene following drug perturbation
Measurement: gene expression by RNA-seq

Oleic acid perturbation in NCI-H1792 cell line (Tahoe Therapeutics)

Increased expression (100):
AKAP12, ABTB2, FNDC3B, CXCL8, SOD2, SIPA1L1, SMAD3, CD44, SDK1, EFNA5, HIVEP2, AGAP1, EEF2, GPRC5A, PITPNC1, NAV2, CAMK1D, TGM2, LOXL2, FAM20C, TBC1D8, GALNT18, PLOD2, VEGFA, MAGI2,
DOCK5, GRB10, RBMS3, STC1, MYC, PHLDA1, AADAC, LOX, SEPTIN9, ATXN1, EREG, ZSWIM6, FAM107B, MYO10, EGFR, ITGA2, NR3C1, BIRC3, GREB1L, TIPARP, SERPINE1, GFPT2, HIPK2, GBE1, PCBP2,
NPAS2, RUNX1, APLP2, MACF1, CYP1B1, SFTPA2, PDLIM5, OS9, SHB, NFE2L2, MSRB3, PARP14, GATA6, EXT1, ECE1, RAD51B, HMGA2, FTH1, ARIH1, MEF2A, GPATCH2L, PTGS2, CA12, LIMCH1, LOC102724023,
EIF2AK2, CACNA2D3, INTS6, SIK3, PLEC, MAML3, NDRG1, PDGFA, TRIO, ERRFI1, ASPH, GLS2, PPP1R15A, ANTXR2, BNIP3L, WLS, IGFBP3, BACE2, PMEPA1, IL1B, PRKCA, TEAD1, HPCAL1, H1-0, KDM2A

Decreased expression (100):
TMSB10 GAPDH HSPA5 NAMPT FN1 HIF1A PTMA RPS29 VIM RBM39 WSB1 RPL37A PSD3 FTL CD55 RPS12 RPL36 TPT1 RPS19 GLCCI1 KDM3A ABCA1 NPEPPS HSP90B1 RPLP2
MT2A RPL28 RPS21 ELL2 EIF1 SPRED2 RPS3 GPC6 RPL38 RPS13 SLC38A1 TM4SF1 GPCPD1 NPC1 PRRX1 ZMYND8 RPS25 GCC2 DPYD RPS23 ABCA6 RPL37 RPL35A ANK3 OSMR
RPS24 SERPINE2 RPS27A ZEB2 RPL13A RAB27B RPL31 SCD RALA CDK17 CSGALNACT1 RPS15 TPM4 RASSF8 HNRNPH1 TRPS1 SMURF1 RPLP1 RAB13 PTPN12 PTGIS RPL7A TBL1X FOXO3 VMP1
RPL19 AOPEP TIMP1 RPS8 SYAP1 ARID5B CCDC68 COX4I1 RPS11 KYNU MECOM ELF2 ABI1 UBE2E3 USP3 PLCB1 LTBP1 PRR16 BCAT1 DPYSL3 MARCHF6 NECTIN2 SYT1 DNAJC1 BMERB1
